# MGS316 Murine prim myotube MyoD deficient 12h diff v 0h diff GSE10430

Organism: Mus musculus
Source: Enrichr library SysMyo Muscle Gene Sets
Set type: genes differentially expressed in disease samples or models against controls
Resource: http://sys-myo.rhcloud.com/

Down-regulated or lower (212):
Kif2c, Smarcc1, Iqgap3, Selenoh, Tipin, Serpine1, Ung, Naa10, Las1l, Rangap1, Fkbp4, Pls3, Cdt1, Mad2l1, Fkbp5, Wnk1, Fam98a, Pole3, Nup188, Klf10, Ccn2, G3bp1, Nhp2, Ccnd1, Ruvbl2,
Lin9, Dtnb, Kif4, Ccnf, Banf1, Fxyd5, Chaf1b, Gmnn, Pdgfa, Nubp1, Incenp, Cpsf2, Tubg1, Bms1, Galk1, Sf3a1, Shmt1, Ilf2, Ttk, Mrpl15, Cct7, Rrm2, Mcm2, Fkbp11, Ncaph,
Rps6ka4, Lsm2, Haspin, Rrp1b, Emg1, Ankrd49, Npm3-ps1, Snrpd3, Prim1, Cks1b, Cbfb, Bhlhe40, Ezh2, Top2a, Gja1, Smc2, Wdhd1, Kcnk2, Ckap4, Fignl1, Aspm, Pold1, Pmf1, Sf3b5, Aurka,
Smarca4, Dusp9, Fpgs, Pola1, Aurkb, Chst2, Tk1, Wee1, Ubqln2, Gtf2h4, Osbpl9, Ddx39b, Pa2g4, Alyref, U2surp, Nap1l1, Ppa1, Ddx21, Nxt1, Ube2t, Id1, Lsg1, Tacc3, Mki67, Mrps25,
Txnrd1, Lrpprc, Parp1, Thoc3, Akap1, Smyd5, Gart, H2ax, Cad, Cdc45, Foxm1, Ccna2, Dhfr, Myg1, Nopchap1, Galnt1, Hells, Coro1c, Pola2, Srsf3, Orc6, Grem2, Dek, Mrpl12, Naa38,
Nedd1, Etv4, Grk6, Cyrib, Hbegf, Gjb3, Tcf19, 2810025M15Rik, Apbb1ip, Dnmt1, Nup107, Phc2, Ak2, Cdc6, Lmnb1, Nup85, Sephs2, Srsf4, Rcc1, Hpf1, Dctpp1, Haus6, Lig1, Ssr1, Tsfm,
Hdac2, Cdk1, Mrpl40, Spdl1, Uhrf1, Dpy30, Adsl, Kcnn4, Nup62, Mcm5, Nkain1, Mcm10, Vrk1, Mat2a, Creld2, Chtf8, Cdc25a, Rfc4, Thap12, Hmga2, Mcm4, Por, AU020206, Racgap1, Rpa1,
Fen1, Haus3, Prim2, Piga, Kif11, Xpo1, Dtymk, Nasp, Usp1, Hnrnpl, Apex1, Hat1, Sfpq, Nans, Rbm14, Tcerg1, Cdca5, C1qbp, Rfc3, Srsf2, Ppan, Manf, Kif23, Tnfrsf21, Dna2,
Tagln2, Lsm3, Ccne2, Fam162a, Cdc20, Birc5, 1810009A15Rik, Mis18bp1, Nolc1, Hnrnpab, Topbp1, Mcm3

Study: GSE10430
